Gene set: CRCGN014_HEPG2_24H:I13
Species: Homo sapiens
Database: Harmonizome dataset Carcinogenome Chemical Perturbation Carcinogenicity Signatures
Description: felbamate 20.15 um perturbation at 24 h in HEPG2 (Carcinogenome)
Set type: small molecule perturbation
Association: gene-small molecule perturbation associations by differential expression of gene following small molecule perturbation
Measurement: gene expression by L1000 assay

Increased expression (812):
EGF, E2F2, INPP4B, RPL39L, LCN2, CXCL2, TIAM1, CSK, CAPN1, DNM1, HLA-DMA, GNAI1, MYLK, CHN1, SYNGR3, TAC4, NANOS3, ADRB2, TREM1, PHKG2, HERC6, SLC25A14, RRAGA, PPP4R3B, KIT,
C2CD2, NMU, MUC1, LPAR2, IL1B, TIMP2, DDX6, NFKBIE, CBR3, HOXA10, PIK3R3, MAMLD1, CLCNKA, RXYLT1, IKZF1, DNMT3A, ANO10, ADGRA3, RAB4A, TRIL, CBR1, TBP, SNAP25, SIM1, NFKB2,
HEBP1, CTRL, SLC17A6, GAS2, IFITM2, CLCN1, BPHL, UXS1, VPS28, SCYL3, SH3BP5, DYRK3, FAM149A, BACH2, SYT1, GPATCH8, CCDC85B, SH3GL2, ZNF165, IL13, VSNL1, PHF14, ATP6V1G2, CDKL2, DEFB1,
PRKX, CLCNKB, BAMBI, CTBP2, IFITM3, RIN1, PROP1, ORAI3, FBRS, SIPA1, TNF, P3H4, MDM4, ADCYAP1, ARHGAP24, TRPV6, PRSS58, FBXL2, ZC2HC1C, CPEB3, HLA-DRA, PLP2, CDKN2D, THSD7A, CCNK,
RPGRIP1L, CLPS, VPREB1, HOXA10-HOXA9, MIS18BP1, CELA2A, HSPA1L, PLSCR1, TAC1, STUM, INS, SMARCD3, PPP2CA, MLANA, BUB1B-PAK6, GDF2, OLFML2B, PNLIP, MRPL49, DCN, RAB21, MAP9, SLC2A11, NFATC4, TET3,
ZNF646, EGR1, GNRH1, PELI2, MATCAP2, CLDN6, CPA1, ADGRA2, IMPA2, RIMBP2, TANC2, NEIL1, TYRP1, CEP152, CXCL1, MAP3K4, ERV3-1-ZNF117, TLE6, KLF10, GSTCD, OR1A1, FUT3, LGSN, UBE2A, MAD1L1,
KAT5, OAZ3, GDPD3, PAX9, TMEM185B, DNMBP, DIRAS2, IL5, SPTLC2, SNAP91, IL24, FRRS1L, IL23A, PLXDC1, GTF2A1, CLDN8, HPSE2, DNAI7, NPPA, UCMA, KLK1, TOX, COL3A1, PLEKHB1, ATP6V0A4,
EZH2, C1GALT1, APBB1IP, RAP2C, SPINT4, PLA2G12A, OLFML3, LAMA2, ASXL3, TMEM267, CRH, PRSS53, PRDM2, LRRC8E, BBOF1, SHISAL1, HOXA11, SETD1A, ABCA12, DECR2, PTPRG, PAF1, BTBD8, DEPTOR, VTCN1,
PIK3CG, TPST1, NREP, SON, TCEANC2, BBS10, DPEP1, SF3B2, IFT70A, SASH3, CHRNB1, SPINT1, IFNA6, RFX3, IL3, KRT83, ELAVL2, NPHP1, COX5A, UCP3, EXPH5, HOXB2, CTAG2, RBFOX1, TSPYL5,
MAST3, SLC12A1, EPCAM, DOP1A, SH3GLB2, SST, TTBK2, SLC39A4, CHRNA10, CUZD1, FHL5, ABHD18, DNM1L, MBTD1, SSTR4, PNMA8A, ZBTB10, PENK, CFAP298, PDGFRB, ACTL7B, IFT22, MATN3, CST1, ANKRD37,
ZNF669, TRPM1, MYOG, PRKAR1B, KCNK1, STMN2, NT5DC3, PUM1, HPN, FAU, PCOLCE, SLC67A2, PRSS8, KL, HGD, BRDT, SPTBN2, MAGEA9B, CXCL12, TYR, RANBP6, CENPO, SLC25A31, DGUOK, PDZD8,
RASSF1, TCHH, BZW2, EGR4, KDM4D, MAP3K1, SRD5A3, CD24, ADGRD2, TSBP1, RNF32, CAAP1, ERBB4, RCN3, SNTA1, ATP7A, SPATA1, CDKL3, DAG1, PODXL2, RNF111, UCP1, GATM, KIF26B, DCAF16,
SOCS4, SEMA4D, OPLAH, ASL, ZBBX, ZFP2, RRP8, MINAR1, CTRC, KRTAP1-3, DSG2, AFTPH, LRRC8D, ROS1, PKD2L2, NME5, CALB1, FMO1, CPLANE1, ZNF675, ALDH3B2, TRPC4, INPP5D, THY1, ATP6V0D1,
PACRG, SCGB2A1, EHMT1, FGF16, APOD, SFTPB, SCUBE2, ZNF471, PBOV1, SCGB1D2, CSN1S1, TMEM131L, KHDRBS1, DBN1, UBL3, SPATA6L, CYTH3, PPP4R3A, GSTM3, PREX2, DTNB, IRAK3, PELI1, RBM22, CALY,
TNP1, LRRC37A3, PAPOLG, LAPTM4B, PSMD8, LEF1, THNSL2, DUSP9, DAAM2, TGFBR2, ACVR2A, RIPOR2, HHAT, LGI1, LYRM1, CASR, TMEM177, LCMT2, E2F5, ATF7IP2, BRAF, RNASET2, CDK2AP1, JUP, BSPRY,
ARHGEF6, KAZALD1, GSG1, EPCIP, PRRX2, CTRB1, OXCT1, FAM184A, FSCN2, SIKE1, CXCL3, NNAT, SKI, HSD11B2, MAGEB2, AFAP1, SLC4A5, CAPNS1, DIABLO, CMKLR2, DAZ2, AKAP8L, LTB4R, RNF2, CDC45,
KCNMB1, ALPK3, ZNF415, PFN2, FOXE3, SCIN, HACD3, RBM12B, SETMAR, STARD8, TFAP2B, ANKRD36C, PLEKHS1, KCNJ13, EXO5, IRX5, GPER1, TPPP3, DNMT3B, MAP2K3, SKAP1, TRIM66, ANKS1B, SRSF9, ZNF234,
HERC2, ARFGAP2, TAS2R4, RAB17, LOC107985101, ISG15, PLCH1, BDKRB2, ELAVL4, UBQLN3, RPS9, SLC16A6, TRIM58, FRAS1, SLC17A7, BBOX1, PNLIPRP1, PRKAA2, OTUD7B, WNT3, MAB21L1, TEAD1, STK24, GABRG3, BRINP1,
DNAH2, KLHL41, AHCTF1, DDX25, GLI1, IL9, LDHAL6B, PLP1, RDH8, MAP6D1, DNAL4, CALCR, CHSY1, NRXN3, SLC4A8, TSC22D4, LY6H, FOXI1, SLC22A17, PMS2, KRT31, DRC3, TJP3, MICB, STK38,
PGAP6, RND1, SLC35F5, EHD1, HOXB3, CLTCL1, SLC16A7, CAVIN3, SCAF4, TRIM68, HMG20A, SCAMP2, RBBP8, UNKL, NAP1L2, NUP210, SLC25A5, KLHL2, FBXO42, RAB6B, CH25H, GP5, SCAND1, ATP6V1B1, TNFRSF10C,
ZMYM2, MT-ND5, TULP4, TOR1AIP2, PADI4, KRT12, ULK1, ZNF257, OR2B2, CASS4, KIF24, PSME4, AOC1, BHMT2, FES, FGF17, COL14A1, PRLR, ZNF208, GABRB1, ADGRE3, GPR37, CUEDC1, IDH2, VCAN,
FAT4, USP34, PDE7B, CELA2B, DNASE1, HUWE1, PHC2, PEX5L, SIRT4, SFRP1, TSPYL4, TNN, MEGF9, F13A1, IL10, GSTM5, GAS7, FGB, CXCL8, VEZT, PF4V1, PRAME, ITSN1, MPIG6B, LILRA2,
NPHS1, TWIST1, PGR, SERPINI1, SNU13, NFKB1, STC1, CTSK, MEX3C, DNAJC16, ALDH8A1, GALNT3, DNAAF1, ZNF440, MYOD1, LCAT, CRYBA2, CBL, CEP104, CRY1, LPO, SLC16A4, PAX2, SETD4, GLI3,
EPHA3, SIRT3, SP3, SRPX2, NOX3, TUBB2B, GABRR1, CRYL1, PTPRN, SMAGP, F8A2, PAQR3, SCGB2A2, SNTG2, CFAP43, MROH9, UCN, NPY, SH3D19, CDK5R2, PDE6C, COL18A1, ZKSCAN8, CCDC198, SERPINF2,
RSPH10B2, ABCC8, OR7C1, PCDHGA3, CELA3A, INPP5A, GAMT, REL, KCNK2, UNC93A, SPRED2, CD248, PDE6H, FUT9, CD99, AGTR2, LGR4, CFAP68, CDC42EP2, ZFTA, USH2A, PALMD, ADGB, CTRB2, TIMM17B,
TRHDE, LOC124903372, LYST, LILRA1, KAT6A, GOLM1, ZNF609, CEP70, ZNF764, FAM110A, PDLIM2, ZNF682, ZNF80, EGR3, SOX3, ZNF492, ZNF780B, CRELD2, PCDHB1, LRRC17, BEST1, HCRT, SOCS5, ESR2, WNT2,
PLAA, GPR12, CLUH, NINL, TLL1, RBKS, SNX16, LOC100996750, PPP1R3A, C1QTNF3, MMP11, AGBL2, MLXIP, IL4, PRLH, TFIP11, IGFALS, MAP4K2, LATS1, RTL10, JMJD1C, DDX4, FPR1, DHX8, ESRRG,
NDUFB11, DKKL1, RORB, GMIP, HOXA6, FAM13C, CCNE1, EEA1, LPA, ZNF214, IFNA5, NBPF10, VPREB3, MDM2, LRP2, FKBP6, MUC16, BPIFA1, GPATCH2L, ZNF460, SLC12A6, CHODL, MGAT4A, URB1, GCG,
ACOXL, MSTN, TCP11, HMGN2, NECTIN4, MAGEA2B, GTF2H2C, IFIT1, KCNJ1, KCNE4, MRPS18C, ESRP1, ZNF81, HOXA2, MYO3A, CCNO, HOXA3, CDH20, NEFM, FKBP14, GULP1, AMPH, CASP7, RAPGEF1, SYT2,
RBM4, CCDC121, TIGD6, UNC119B, ZNF548, KRT23, MAGEA10, ZNF287, RAMP1, LRCH1, STAMBP, PLPPR4, PRKN, ATXN2L, GREB1, NOL9, TAS2R10, RNF216, RPA4, RPGRIP1, PLAGL1, MAGEB1, ZNF493, LILRB5, KCNK7,
BMP2K, SLC5A12, GPX7, RAB1A, BLTP2, CATSPERZ, WDR5B, SH3BP1, ENDOU, PER2, PPARGC1B, HROB, ANKMY1, KMT2B, PRM2, HSPB1, FCAR, DISC1, TRPC3, FOXJ1, ENTPD4, PCSK2, CEND1, JARID2, F2R,
EML1, BTC, COL15A1, AIG1, ALPK1, CPNE7, IKZF3, BRS3, ZNF391, SRPX, UNC119, AKIRIN1, SSTR2, GAPDHS, RPGR, BBC3, WDFY3, RBP1, GMDS, VAPA, MTRF1L, PLCL1, UMOD, KIAA0319, KRTAP9-9,
KLHL29, DLK1, DENND1C, DEFB126, MEIS1, ZNF749, LOC128966570, COQ8B, DPF2, NR2C2, MMP13, BCL2L13

Decreased expression (301):
IARS2, ZW10, DNAJA3, SUV39H1, SYNE2, HYOU1, CRYZ, ISOC1, THAP11, PPP2R5E, ZDHHC6, COG4, ITFG1, NT5DC2, ACOT9, BLMH, TOMM34, LDHD, RPS4Y1, SPAG4, GSTM2, SLC5A6, PCNA, KDM3A, DHRS7,
GOLT1B, PKIG, NCK1, NUP85, GTPBP8, PRKCD, HERPUD1, ARID5B, RFC2, ITGAE, CHEK1, TMEM94, RPIA, YME1L1, NSMCE4A, CTNNAL1, TDP2, TM9SF3, TCTN1, WBP2, EIF2B3, PSMD10, ACAA1, DYNLT3, RBM34,
FUT1, DCSTAMP, RECQL, LSM6, ATP1B1, PIGT, GNL3, NOL11, LAP3, SLC35F2, ECD, PLEK2, PSMB10, NAT9, HMG20B, PSME2, JUN, WARS1, GSTO1, BHLHE41, SNTB2, STT3A, CDC25B, NME3, TIMM9,
MRPS16, KCTD2, RBM15B, MRPS7, CHMP4B, HEXB, CCNB1, SKIC3, RAP1GAP, RAB13, PCID2, NAE1, CD58, TMEM214, GSTM4, FIS1, ABCF3, CEBPB, ST3GAL5, SELENOW, PTPN6, RPN1, FABP4, DDX1, COMMD8,
EFNB1, MRPL58, SPDEF, SERINC3, TMX1, TRPC4AP, CERK, C4A, NCOA6, CD3D, CHIT1, ALG5, PLA2G4C, TNFSF14, VTA1, PPP1R13L, NDUFB5, MTHFD1, GRN, UTP6, MFSD1, CARS2, FBXO46, DBNDD2, GNG12,
PSMB9, PPDPF, POGLUT1, CDC42BPB, NVL, BMAL2, ZZZ3, CA9, PECR, ZBTB38, ETS1, GABARAPL2, MSH2, S100A4, SLC38A6, CNIH4, FGR, CHI3L1, PSMF1, PYROXD1, MCOLN1, TSPAN13, HMGN4, PRDX4, ARCN1,
IL32, UBE2V2, KLF4, CAMLG, GLRX2, NIT1, CSE1L, FDXR, FICD, RPE, RNF13, APOL3, SLC30A3, PCDHGB6, FANCE, PSMD7, PNKP, APOC1, ANKRD10, TRAPPC4, HSD11B1, WDR76, SNRNP70, SLC4A1AP, HIKESHI,
KARS1, RPF1, BORA, ASCC3, MCM3, POP7, DDX19A, MUTYH, SOAT2, LMO4, SLAMF8, NUS1, USO1, KLRB1, TSEN34, LCK, TRIM23, DDX50, SLAMF7, ADSS2, NUCKS1, SUMO4, HOXB13, GZMA, BRINP2,
CD52, GBP1, GSAP, GRB7, UCHL5, GPN3, MRPL48, GBP2, COMMD10, BMP2, PKN1, FCHO1, RPAP3, NDC80, OXSR1, AVPI1, CORO1B, TMEM134, BCAP31, MRPL34, NR1H3, CMAS, SECISBP2, PLA2G7, TMEM50A,
SLC35A1, LZTR1, MED22, RAP2A, IRF8, ITGB1BP1, RTCA, AIDA, SLC16A1, UAP1, FERMT1, STIMATE, INCENP, MRPL39, SYNGAP1, KXD1, SRPK3, TWF1, PA2G4, CYP27A1, MATK, CDC123, PALM2AKAP2, CEPT1, PWP1,
ID2, MOSPD2, FAT1, TRIM37, BABAM1, TMEM126B, NCKIPSD, CTSS, IGFLR1, YIPF5, PDHA1, PTS, NOL8, NFS1, GNA11, ACOX1, NUCB1, GZMH, ACOT8, RPP40, CTDSP1, DHX35, RHOC, HSD17B2, OGFOD3,
AADAC, INTS13, ANXA13, SMG8, PPWD1, TXNL4B, CTSW, ZNHIT6, IFNAR1, SIRPA, GYS1, ATP9A, MMP9, HDHD5, ABHD6, FN3KRP, GPC4, IL2RG, PLGRKT, PSMA4, ANOS1, NANS, CLEC10A, TAF9, CCT3,
SCFD1
